Gene list: CB-55-AK76_0.1uM
Species: Homo sapiens
Database: Harmonizome dataset NIBR DRUG-seq U2OS MoA Box Gene Expression Profiles
Description: Dose=0.1uM, Nvs-bet-1, Bromodomain inhibitor targeting BRD2, BRD3, BRD4 (Novartis, 86294693)
Link: https://pubchem.ncbi.nlm.nih.gov/compound/86294693
Set type: drug perturbation
Association: gene-drug perturbation associations by differential expression of gene following drug perturbation
Measurement: gene expression by RNA-seq

Increased expression (130):
- MT2A (metallothionein 2A)
- TIMP1 (TIMP metallopeptidase inhibitor 1)
- MT1E (metallothionein 1E)
- DHRS2 (dehydrogenase/reductase 2)
- DCXR (dicarbonyl and L-xylulose reductase)
- POLR2L (RNA polymerase II, I and III subunit L)
- HMGA1 (high mobility group AT-hook 1)
- TUBB4B (tubulin beta 4B class IVb)
- CCDC85B (coiled-coil domain containing 85B)
- TIMM8B (translocase of inner mitochondrial membrane 8 homolog B)
- RPL28 (ribosomal protein L28)
- SDC4 (syndecan 4)
- SLC25A21 (solute carrier family 25 member 21)
- RPS3 (ribosomal protein S3)
- LOC112694756 (uncharaterized LOC112694756)
- COTL1 (coactosin like F-actin binding protein 1)
- MT1X (metallothionein 1X)
- IL18 (interleukin 18)
- RPL12 (ribosomal protein L12)
- MYL12B (myosin light chain 12B)
- PGK1 (phosphoglycerate kinase 1)
- PRDX1 (peroxiredoxin 1)
- MFSD2B (MFSD2 lysolipid transporter B, sphingolipid)
- RNASEH2C (ribonuclease H2 subunit C)
- SF3B5 (splicing factor 3b subunit 5)
- GAPDH (glyceraldehyde-3-phosphate dehydrogenase)
- LAGE3 (L antigen family member 3)
- EEF1D (eukaryotic translation elongation factor 1 delta)
- JPT1 (Jupiter microtubule associated homolog 1)
- RPS14 (ribosomal protein S14)
- ANXA2 (annexin A2)
- HSP90AA1 (heat shock protein 90 alpha family class A member 1)
- MCRIP1 (MAPK regulated corepressor interacting protein 1)
- RPS5 (ribosomal protein S5)
- RPL11 (ribosomal protein L11)
- RPL36A-HNRNPH2 (RPL36A-HNRNPH2 readthrough)
- CKB (creatine kinase B)
- MRPL13 (mitochondrial ribosomal protein L13)
- VAPA (VAMP associated protein A)
- TMSB10 (thymosin beta 10)
- MYL12A (myosin light chain 12A)
- CCN2 (cellular communication network factor 2)
- POLR2H (RNA polymerase II, I and III subunit H)
- TXNL4A (thioredoxin like 4A)
- SNRPD2 (small nuclear ribonucleoprotein D2 polypeptide)
- ERH (ERH mRNA splicing and mitosis factor)
- RPS7 (ribosomal protein S7)
- GPX4 (glutathione peroxidase 4)
- CCNI (cyclin I)
- TPM2 (tropomyosin 2)
- YBX1 (Y-box binding protein 1)
- TSTD1 (thiosulfate sulfurtransferase like domain containing 1)
- VGF (VGF nerve growth factor inducible)
- MT1H (metallothionein 1H)
- MAP1LC3B (microtubule associated protein 1 light chain 3 beta)
- HEXIM1 (HEXIM P-TEFb complex subunit 1)
- SERTAD1 (SERTA domain containing 1)
- CALM1 (calmodulin 1)
- CNFN (cornifelin)
- PPP3CA (protein phosphatase 3 catalytic subunit alpha)
- NAA38 (N-alpha-acetyltransferase 38, NatC auxiliary subunit)
- RHOF (ras homolog family member F, filopodia associated)
- CHST8 (carbohydrate sulfotransferase 8)
- RPS3A (ribosomal protein S3A)
- RPL36AL (ribosomal protein L36a like)
- ATP6V0B (ATPase H+ transporting V0 subunit b)
- RPS27 (ribosomal protein S27)
- PLEC (plectin)
- CD63 (CD63 molecule)
- LGALS1 (galectin 1)
- ATP5F1E (ATP synthase F1 subunit epsilon)
- PNPLA2 (patatin like domain 2, triacylglycerol lipase)
- TPI1 (triosephosphate isomerase 1)
- RPL19 (ribosomal protein L19)
- ASAH1 (N-acylsphingosine amidohydrolase 1)
- CCS (copper chaperone for superoxide dismutase)
- EIF4EBP2 (eukaryotic translation initiation factor 4E binding protein 2)
- DYNLL2 (dynein light chain LC8-type 2)
- UBB (ubiquitin B)
- ATOX1 (antioxidant 1 copper chaperone)
- PSMB3 (proteasome 20S subunit beta 3)
- NANS (N-acetylneuraminate synthase)
- RPLP2 (ribosomal protein lateral stalk subunit P2)
- CITED2 (Cbp/p300 interacting transactivator with ED-rich tail 2)
- BOLA2B (bolA family member 2B)
- JUND (JunD proto-oncogene, AP-1 transcription factor subunit)
- PLXNA3 (plexin A3)
- TXNDC17 (thioredoxin domain containing 17)
- RPL38 (ribosomal protein L38)
- MRPL36 (mitochondrial ribosomal protein L36)
- NDUFV3 (NADH:ubiquinone oxidoreductase subunit V3)
- PSMB1 (proteasome 20S subunit beta 1)
- S100A10 (S100 calcium binding protein A10)
- EXT1 (exostosin glycosyltransferase 1)
- TPPP (tubulin polymerization promoting protein)
- SH3GL2 (SH3 domain containing GRB2 like 2, endophilin A1)
- HIGD2A (HIG1 hypoxia inducible domain family member 2A)
- MAP1LC3B2 (microtubule associated protein 1 light chain 3 beta 2)
- RPL15 (ribosomal protein L15)
- EIF4A3 (eukaryotic translation initiation factor 4A3)
- MSRB1 (methionine sulfoxide reductase B1)
- SELENOM (selenoprotein M)
- RPL18 (ribosomal protein L18)
- RAB32 (RAB32, member RAS oncogene family)
- LRWD1 (leucine rich repeats and WD repeat domain containing 1)
- RPL22L1 (ribosomal protein L22 like 1)
- PTRHD1 (peptidyl-tRNA hydrolase domain containing 1)
- IMPDH2 (inosine monophosphate dehydrogenase 2)
- CDKN3 (cyclin dependent kinase inhibitor 3)
- TUBA1C (tubulin alpha 1c)
- HSPA8 (heat shock protein family A (Hsp70) member 8)
- MAFA (MAF bZIP transcription factor A)
- GNB1L (G protein subunit beta 1 like)
- DISP3 (dispatched RND transporter family member 3)
- COX5A (cytochrome c oxidase subunit 5A)
- HPCAL1 (hippocalcin like 1)
- APLP2 (amyloid beta precursor like protein 2)
- CACHD1 (cache domain containing 1)
- TRMT112 (tRNA methyltransferase activator subunit 11-2)
- RPS8 (ribosomal protein S8)
- ARHGEF12 (Rho guanine nucleotide exchange factor 12)
- METRN (meteorin, glial cell differentiation regulator)
- UQCC3 (ubiquinol-cytochrome c reductase complex assembly factor 3)
- ADI1 (acireductone dioxygenase 1)
- RPL23 (ribosomal protein L23)
- CPNE1 (copine 1)
- RPS16 (ribosomal protein S16)
- BOP1 (BOP1 ribosomal biogenesis factor)
- UQCRH (ubiquinol-cytochrome c reductase hinge protein)
- RUVBL2 (RuvB like AAA ATPase 2)

Decreased expression (263):
TRIP6, KCNN4, SERPINH1, CRYAB, EDN2, MFAP2, PDLIM1, ID1, KRT75, TGFBI, MINDY4, UNC13D, TXNRD2, LSM7, TSPO, HAPLN1, AP1M2, APOBEC3B, SYTL1, EMP3, CLPP, HDGF, SYTL3, SSC4D, KLK6,
PLPP2, COL16A1, C11orf68, IGFBP5, NF2, MAB21L4, SDC1, TRPM2, CCDC80, GLS2, MMP24, SPTB, CUTA, RBM14-RBM4, TPM1, EPHB4, PCOLCE, FXYD6-FXYD2, COL1A1, FOXS1, COMMD4, WNT6, MZT2A, IFITM3, MCM5,
GSTM4, MRPL30, COMT, TNNT1, LSR, TLE5, HSPB1, HR, LCTL, ADGRG1, SEMA6B, CAPNS1, TUBB, LIMS2, CDCA3, CXCL14, CYB561, PEF1, SYNGR1, TIMCC, ECH1, ZC3H7B, MTA3, NME4, SLC12A7,
PTPRA, AP1S1, IFITM2, FZD2, PLP2, ID3, DMKN, CCDC167, EIF6, UROD, VPS28, CUEDC1, TNNT2, DTYMK, PHLDA3, CC2D2A, APOBEC3C, TSPAN4, KCNMA1, HOMER3, SAMD11, S100A2, PPP1R14B, TMEM9, HOXC11,
THY1, DPYSL3, TTYH1, NT5C, PRPF40B, WNT5B, TNS3, CCDC9B, CNN1, SEMA3B, ARHGEF40, ACKR3, DIPK1B, LSM4, LRRC41, COMTD1, GDF15, ZFP64, PLK2, MAGED1, BABAM2, TGFB1I1, FAAP20, UBE2C, MICAL2,
MMP2, CNPY3, MAP4K2, TACO1, CALB2, CRIP2, RUNX2, ELFN2, TEAD2, KRT7, C19orf33, CTSC, KRTAP2-3, MBOAT7, SCARA3, ACTG1, SMIM29, FKBP9, AMIGO2, RCC1L, NTHL1, GPC1, MOB3B, SLC7A8, PAFAH1B3,
RPS19BP1, DNPH1, PCLO, HRCT1, UPP1, SCMH1, ALPL, NUPR1, KRT17, FDXR, EEF1A2, PLPP4, GKN1, MEX3A, LY6K, KIF17, SUGCT, NME1-NME2, RTKN, MYBL2, CAV1, MYL9, LTBP4, CHD3, PDK2,
RHOBTB3, ZNF358, MKS1, USP25, B4GALNT4, CDK5, CRABP2, NUP62, OLFML3, PYCR1, TMEM37, NAT14, SPATC1L, SPARC, ZNF853, FBXO44, CDK4, MYL6B, PLEKHJ1, TUBA4A, FBLIM1, CUEDC2, TTF2, ARHGEF10L, TNNI3,
ACOT1, TCOF1, ARSI, CCDC106, SLC27A5, ERBIN, ZNF404, KRT15, MZT2B, IRAK1, STRA6, EGLN2, PHF19, ABHD16A, BCAR1, FBXO2, C1orf198, PGM5, DTX3, CDA, TRIB3, GP6, LRRC20, STX10, TMUB2,
ABCB9, PTP4A3, IFRD2, BAIAP2L1, MDFI, IGFBP6, LIMK2, NTPCR, SSRP1, WWC1, AK5, C8orf33, ADGRE5, LAMTOR4, MDK, AGTRAP, IL32, MUC12, CHMP6, BIN1, SMG9, HIRIP3, MISP, CSK, ZNF32,
TPX2, MTHFD1, SUV39H1, ACOT2, TRIM16, LZTS2, HNRNPD, URGCP-MRPS24, TMEM109, KIFC3, QPRT, ANKRD2, TRIM47
